Gene list: SH3GLB2
Species: Homo sapiens
Database: Harmonizome dataset CM4AI KOLF21J CRISPRi Gene Perturbation Atlas
Description: SH3-domain GRB2-like endophilin B2.  (NCBI Entrez Gene Database, 56904)
Set type: gene perturbation
Association: gene-gene perturbation associations by differential expression of gene A following perturbation of gene B
Measurement: gene expression by RNA-seq

Increased expression (255):
KCNA5, FGF16, DEFB134, MUC13, NMBR, TRPV5, BATF, NKX6-1, ANKRD61, IDI2, BCO1, VWA7, NANOS3, MGAM2, IGFBP7, TSPAN8, HEATR9, OR2AJ1, ADAM29, SPMIP10, GIP, CABP4, CNTNAP4, MYBPC3, SH2D6,
PDE6C, ARID3C, SCGN, MS4A4A, PLIN1, SCG2, GPR52, KNG1, SPATA31A6, DSG4, OLIG2, ZNF556, RPL3L, LCN12, LCN15, TRIM42, GNRH2, B3GNT3, CHRNB2, ARSH, GPT, NOTUM, CEP295NL, SSMEM1, MSC,
THRSP, ADH1B, FLI1, ADAD2, UBE2U, RAPSN, FGF9, HRH1, FAM90A12, ELOA2, CCDC187, PLAAT2, SMIM36, H1-6, STYXL2, PHF24, GIPC3, OTOF, MCHR2, H2BC3, GSTT4, EPCIP, FAM240A, LRRC8C-DT, MAP3K4-AS1,
NOTCH2NLB, RHEX, H3-7, SERTM2, ARMH2, H1-7, PNLIPRP1, SPI1, UTS2, S100G, PIWIL3, SGSM1, CD79A, VIT, PVRIG, HNF4A, FOXL1, XPNPEP2, TAS1R1, HAL, HOXC13, RSPH4A, PAPOLB, BST1, MAGIX,
HTR3C, ABCA8, CLEC6A, OSTN, LRRC73, GPR75, LRRC32, MAP3K19, KLF2, CAMK2B, PRM1, ERICH6B, TRADD, POU2AF1, TTC9B, LMOD2, SERPINA5, CRYBB3, AQP8, BMX, RANBP3L, NGB, HGFAC, EXTL1, CDC20B,
GSTT2B, KLHL6, PIH1D2, KCNS1, CCL17, P2RX3, LDLRAD1, EFCAB12, SERPINB4, MEPE, GOLGA8M, GOLGA8R, GALNTL5, FOXS1, GSDMC, CHST5, OR13G1, DCT, LRRK2, TEX12, TEX11, KLK4, CHRNA1, TSPAN16, IL9R,
SLC17A8, SCNN1B, ADGRD1, ITGA8, ROM1, OR1B1, OR13A1, TMEM88, GALNT5, EPO, PSORS1C1, FOXG1, RAB7B, CLCNKB, SYTL5, GRAP2, FUT6, IRX5, EPX, NUTM2A, GPR50, SLITRK1, TSPAN32, DSPP, ISLR2,
TNFSF9, UBE2QL1, SNX31, TFPT, ABHD4, RPSA, FERMT3, CLC, TMEM25, PDRG1, CHD1, PCDHB13, NME5, SLC25A3, CCT8, ERV3-1-ZNF117, RPAP1, DCBLD1, EEF1B2, UBN1, SPDYA, GRB7, ETHE1, CD40, ACAA1,
FBXO16, EXD2, PI4K2A, ALDH16A1, HLA-DOB, TMEM229A, AKR1D1, ADCY4, ERAS, ECEL1, EXOSC3, NOXRED1, CLDN11, TRNT1, ZNF107, ZCCHC17, AGPAT5, ATP8B4, CNOT11, ZNF587B, TLE5, NRBF2, LTBP4, DENND11, FKBP1A,
EDEM3, EHBP1L1, UBA1, CLDN34, MSMP, SF3A1, MTMR14, CMPK2, NGLY1, NTRK3, MYO3A, MRPL20, NOL6, NUDT19, CAPG, GAPDH, NEDD9, EMC9, LMBR1L, ASPH, POLR2M, CCDC24, RPL21, ZDHHC11, EPB41L4B,
RPS3A, PHETA2, COA3, UBE2M, CCNB1IP1

Decreased expression (116):
- DOC2B (double C2 domain beta)
- NUTM1 (NUT midline carcinoma family member 1)
- STAC2 (SH3 and cysteine rich domain 2)
- CBX7 (chromobox 7)
- TMEM236 (transmembrane protein 236)
- MICAL2 (microtubule associated monooxygenase, calponin and LIM domain containing 2)
- TXLNB (taxilin beta)
- GFAP (glial fibrillary acidic protein)
- AMIGO1 (adhesion molecule with Ig like domain 1)
- MYOT (myotilin)
- CCDC154 (coiled-coil domain containing 154)
- NIM1K (NIM1 serine/threonine protein kinase)
- NPSR1 (neuropeptide S receptor 1)
- BTN1A1 (butyrophilin subfamily 1 member A1)
- ZNF350 (zinc finger protein 350)
- ZMYND12 (zinc finger MYND-type containing 12)
- FCRL5 (Fc receptor like 5)
- DNAI2 (dynein axonemal intermediate chain 2)
- COL20A1 (collagen type XX alpha 1 chain)
- UPK3B (uroplakin 3B)
- HRH4 (histamine receptor H4)
- SLC25A41 (solute carrier family 25 member 41)
- GPRASP1 (G protein-coupled receptor associated sorting protein 1)
- NLRP1 (NLR family pyrin domain containing 1)
- SLC9C2 (solute carrier family 9 member C2 (putative))
- PRELP (proline and arginine rich end leucine rich repeat protein)
- PCDHB4 (protocadherin beta 4)
- CNTN5 (contactin 5)
- FHIP2B (FHF complex subunit HOOK interacting protein 2B)
- AMH (anti-Mullerian hormone)
- IGSF6 (immunoglobulin superfamily member 6)
- GDPD4 (glycerophosphodiester phosphodiesterase domain containing 4)
- MYH7B (myosin heavy chain 7B)
- POM121L2 (POM121 transmembrane nucleoporin like 2)
- LY6G6D (lymphocyte antigen 6 family member G6D)
- KLF4 (KLF transcription factor 4)
- EIF4E1B (eukaryotic translation initiation factor 4E family member 1B)
- F11 (coagulation factor XI)
- MICU3 (mitochondrial calcium uptake 3)
- CFAP57 (cilia and flagella associated protein 57)
- OGDHL (oxoglutarate dehydrogenase L)
- LRRC37A2 (leucine rich repeat containing 37 member A2)
- CLPSL1 (colipase like 1)
- MROH6 (maestro heat like repeat family member 6)
- FLACC1 (flagellum associated containing coiled-coil domains 1)
- MAMSTR (MEF2 activating motif and SAP domain containing transcriptional regulator)
- AOC3 (amine oxidase copper containing 3)
- RNF168 (ring finger protein 168)
- ZNF292 (zinc finger protein 292)
- SPIN3 (spindlin family member 3)
- TEX15 (testis expressed 15, meiosis and synapsis associated)
- CYB5R2 (cytochrome b5 reductase 2)
- TMEM132B (transmembrane protein 132B)
- GARIN2 (golgi associated RAB2 interactor family member 2)
- CCDC163 (CCDC163 homolog)
- ATP5F1E (ATP synthase F1 subunit epsilon)
- ACTN4 (actinin alpha 4)
- FNIP1 (folliculin interacting protein 1)
- SLC38A7 (solute carrier family 38 member 7)
- MAP2K5-DT (MAP2K5 divergent transcript)
- BMPR1A (bone morphogenetic protein receptor type 1A)
- NDUFAF7 (NADH:ubiquinone oxidoreductase complex assembly factor 7)
- SLC1A5 (solute carrier family 1 member 5)
- NHSL2 (NHS like 2)
- ARMC10 (armadillo repeat containing 10)
- EDNRB (endothelin receptor type B)
- E4F1 (E4F transcription factor 1)
- ZNF92 (zinc finger protein 92)
- PRPF38B (pre-mRNA processing factor 38B)
- RNFT1 (ring finger protein, transmembrane 1)
- GAPDHS (glyceraldehyde-3-phosphate dehydrogenase, spermatogenic)
- MRGPRF (MAS related GPR family member F)
- SEMA6B (semaphorin 6B)
- HTR2B (5-hydroxytryptamine receptor 2B)
- WDR1 (WD repeat domain 1)
- SLC16A8 (solute carrier family 16 member 8)
- ZYX (zyxin)
- TMEM125 (transmembrane protein 125)
- INVS (inversin)
- CDK11A (cyclin dependent kinase 11A)
- AUH (AU RNA binding methylglutaconyl-CoA hydratase)
- KLHL4 (kelch like family member 4)
- TRIM4 (tripartite motif containing 4)
- STMP1 (short transmembrane mitochondrial protein 1)
- AARS2 (alanyl-tRNA synthetase 2, mitochondrial)
- ZNF264 (zinc finger protein 264)
- MT1E (metallothionein 1E)
- HSF2BP (heat shock transcription factor 2 binding protein)
- RBM25 (RNA binding motif protein 25)
- LIMCH1 (LIM and calponin homology domains 1)
- CDIN1 (CDAN1 interacting nuclease 1)
- SPECC1L (sperm antigen with calponin homology and coiled-coil domains 1 like)
- SMIM13 (small integral membrane protein 13)
- EIF4G2 (eukaryotic translation initiation factor 4 gamma 2)
- MUC12 (mucin 12, cell surface associated)
- TPRG1 (tumor protein p63 regulated 1)
- PAMR1 (peptidase domain containing associated with muscle regeneration 1)
- AMOT (angiomotin)
- MT1H (metallothionein 1H)
- PEX10 (peroxisomal biogenesis factor 10)
- LRP12 (LDL receptor related protein 12)
- KLHL29 (kelch like family member 29)
- MYOF (myoferlin)
- DUSP12 (dual specificity phosphatase 12)
- GMNN (geminin DNA replication inhibitor)
- MYPOP (Myb related transcription factor, partner of profilin)
- ARRDC1 (arrestin domain containing 1)
- LASP1 (LIM and SH3 protein 1)
- MTMR10 (myotubularin related protein 10)
- STUB1 (STIP1 homology and U-box containing protein 1)
- SH2D3C (SH2 domain containing 3C)
- PDS5B (PDS5 cohesin associated factor B)
- IL17RE (interleukin 17 receptor E)
- ALDH6A1 (aldehyde dehydrogenase 6 family member A1)
- CFAP92 (cilia and flagella associated protein 92 (putative))
- COMMD9 (COMM domain containing 9)
